# CREBBP

Organism: Homo sapiens
Source: Harmonizome dataset LINCS L1000 CMAP CRISPR Knockout Consensus Signatures
Set type: gene perturbation
Association: gene-gene associations by differential expression of gene A following perturbation of gene B
Measurement: gene expression by L1000 assay

CREB binding protein. This gene is ubiquitously expressed and is involved in the transcriptional coactivation of many different transcription factors. First isolated as a nuclear protein that binds to cAMP-response element binding protein (CREB), this gene is now known to play critical roles in embryonic development, growth control, and homeostasis by coupling chromatin remodeling to transcription factor recognition. The protein encoded by this gene has intrinsic histone acetyltransferase activity and also acts as a scaffold to stabilize additional protein interactions with the transcription complex. This protein acetylates both histone and non-histone proteins. This protein shares regions of very high sequence similarity with protein p300 in its bromodomain, cysteine-histidine-rich regions, and histone acetyltransferase domain. Mutations in this gene cause Rubinstein-Taybi syndrome (RTS). Chromosomal translocations involving this gene have been associated with acute myeloid leukemia. Alternative splicing results in multiple transcript variants encoding different isoforms. [provided by RefSeq, Feb 2009] (NCBI Entrez Gene Database, 1387)

Increased expression (250):
LTF, EGR1, SELENOP, XIC, SIRT3, DLK1, COL4A5, ASNS, BEX1, REEP1, CENPE, SMARCA1, PRG2, MXI1, CEACAM8, ARMCX3, MS4A3, MPO, PEG10, GOLGA8A, MARCHF6, OAT, ECI2, UCP2, HEY1,
PTHLH, SMURF2, COCH, ARMCX2, PSMD10, AZU1, EIF5, PDP1, TOM1L1, EPCAM, MATN2, PIN1, CA2, ODC1, DEFA4, ELANE, NRIP3, CAMP, CKS2, TUBB2A, GOLT1B, BPI, ENPP4, RAB40B, SSR4,
FERRY3, NEFH, DLX2, NEFM, GNAS, MOSPD1, NUSAP1, ZNF91, MSX1, NCAPG, ARG1, HSPA4L, CPS1, NUCB2, DDIT3, HSP90B1, ARMCX6, CHAC1, BBX, GSTM3, PSMD12, SCGB1D2, JUNB, TFDP2, CCNE2,
DKK1, HOXC6, SAR1B, AAMDC, GOT1, WLS, MARCHF5, OGA, BSG, CCND2, TCEAL9, TMSB15A, ARID4B, LANCL2, FRS2, GRB7, SEC61B, PRTN3, VAMP1, RB1, DSP, HMGN5, BDH2, SNX13, MMP8,
SNAP25, CTH, HMG20B, GAL, YME1L1, PTP4A1, HAUS3, ATAD2, LRP2, DDA1, DNAJC6, SLC25A4, ZNF271P, RAD51AP1, MTF2, IKZF5, CENPU, CIT, GAPDH, SC5D, METAP2, CDCA4, HMGB3, CTSV, PRR11,
PCLAF, TKTL1, PRPF4, PLAAT1, NPTX1, EDRF1, RNASE3, TLK2, ZBED8, PHGDH, TAC1, HLTF, SPATS2, UCHL1, BEX3, DNAJB9, KIF5B, DDX5, HOXB2, TUBB2B, C2CD5, HOXC10, ZNF721, VPS13A, SERPINI1,
ODR4, AMZ2, TTLL7, TIMM22, SPATA7, SSX2IP, WARS1, PWP1, DIRAS3, ARG2, C10orf88, ZNF410, POLE2, COL4A6, ANXA3, WRN, WAC, SCGB2A2, WSB1, DNAJC12, LOC283683, GUSBP3, CCNB2, PLA2G12A, NTS,
TESC, LRRN3, ORC6, FKBP14, PRP4K, NR4A2, BTG3, RTN1, ACE2, MCOLN3, GYG1, DNALI1, STRAP, MRPL42, CA11, MXD4, CEP112, ATG4A, SH3BGR, CYBRD1, P4HB, TNIK, ZNF160, EZH2, RNASE2,
ZC3H14, RAD51C, SMC2, ELP1, AP3S1, DENND1B, HACD3, CGA, ZSCAN16, NKX2-1, HSPA5, UBR7, MED21, CNIH4, RTN2, DKK4, GJA1, GPI, TMEM106C, SHOX2, PPP1R9A, CLGN, FAM50B, CCNJ, GLRX2,
MNS1, PUF60, RALGAPA1, ELOVL2, ZC2HC1A, CHKB, NTRK2, CHGB, ZNF84, ZNF711, SLC35A3, SPTSSA, KRT5, CXCL2, MAGEB2, AGPAT5, NHS, GABPB1, IGSF1, PAK1, NR4A1, ZNF43, NGFR, AKIRIN1, PAQR3

Decreased expression (250):
KRT19, TNS3, TGM2, ALDH3A1, IGFBP4, S100A8, CHRDL1, CYP4B1, FXYD3, TRIB2, C1S, TSPAN4, ZMIZ1, NT5E, TMEM100, PODXL, SNAI2, PMP22, GAS1, C1R, RBM47, LGALS13, CD200, ADGRG2, CES1,
MMP7, TRIM16, ALDH1A1, CEACAM6, NELL1, AGR2, S100A9, CAV1, MX2, HPGD, MLPH, TNFAIP2, ADH1B, DNAJB6, PALLD, LY75, INAVA, EMP1, AKR1C3, IFI16, HOPX, CD93, IRS2, CRIP1, CA12,
LIMCH1, RPS4Y1, PPL, CCN2, PSMB8, COL6A3, MGLL, PHLDA1, DPYSL2, ABLIM1, FXYD5, RIN2, CLIC5, AEBP1, GALNT12, NEDD9, ACKR3, IL1RN, ADGRG1, SDC1, RARRES2, LAMB1, ACP5, SERPINE2, CP,
CRYBG1, PLA2G2A, LAMC1, SLC39A8, TGFBI, KYNU, PPP1R3C, SLC43A3, MMP3, PPARG, FGFR3, GNG11, CRYAB, TRIM14, FLNA, HACD1, XYLT1, THBS2, GALE, COL11A1, CRISPLD2, MYRF, HSPB8, CCNA2, PRSS23,
CXCL5, NFE2L3, IGFBP2, GPX3, LMCD1, SPON1, NRCAM, MOXD1, RARRES1, OPN3, ZNF185, S100A4, CYP1B1, EPHA2, IMPA2, LPIN1, SLC7A7, MFGE8, MUC5B, PSCA, OAS1, PLXNB2, AMOTL2, GPX2, KRT13,
THBD, KLK6, KCNN4, FSTL1, PLN, TMPRSS2, TM4SF1, MFAP5, NEBL, ANKRD28, PDLIM2, AHR, ELK3, MAP3K8, PTGER2, DUSP4, NPAS2, EDEM1, SLCO4A1, GCNT3, ABCC3, CTSK, GPX1, CLCA4, PTK6,
PYCARD, FABP4, SPP1, MMP19, RIPOR2, PER2, MAFB, S100P, TNC, ARL4C, LDB2, LAMA5, MYOF, TRIM29, COL10A1, ACTN4, TIMP3, LYST, RAB20, ACTN1, DCN, NQO1, ELF3, VWF, CCNF,
TFAP2C, SCNN1A, SPARC, SP110, HMOX1, PGD, RGL1, LY6E, CYRIA, MCF2L, RXRA, AKR1B10, MUC16, RASGRP1, ZFPM2, CFH, LOXL1, DPYD, TBX2, ATP1A1, SERINC5, BHLHE41, CXCL1, MMP12, ADCY7,
PBX1, SH3BP5, FTH1, FBLN1, ALDH3B1, GCHFR, ACSL5, SH3BP4, GDPD3, MYLK, RBPMS, KRT7, DUSP3, PLPP1, PTGER4, NACC2, IL1R1, CRIM1, ENC1, SLC16A5, AQP3, AKR1C1, LMNB1, AOX1, LY6D,
METRN, CCL2, STC1, SERPINF1, PDHX, F3, PLAAT4, PNOC, TFPI, CASP8, MPZL2, TLCD3A, VCAN, LY96, ZEB2, ADCY9, COL5A1, HSD11B1, PLK2, LAMA4, AKR1C2, MMD, CDCP1, ANXA9, PRELP

Link: https://ncbi.nlm.nih.gov/gene/1387
